Gene list: Prochlorperazine-85 mg/kg in CMC-Rat-Heart-1d
Species: Rattus norvegicus
Database: Enrichr library DrugMatrix
Set type: genes differentially expressed in rat or human cells and tissues after a compound
Resource: https://ntp.niehs.nih.gov/drugmatrix/

Up-regulated or higher (297):
Acaa2, Acadm, Acadvl, Acat1, Acox1, Acsl1, Actn2, Adprhl1, Afg3l2, Agrn, Aif1, Ak3, Akr1b1, Akr1c14, Alas1, Aldh6a1, Amfr, Ankmy2, Apoe, Arhgap21, Arhgdib, Arl8b, Atp1b1, Atp5f1a, Bag3,
Bckdhb, Bfar, Bles03, Brox, Bud31, C17h6orf62-ps1, C1h19orf12, C1qa, C1qb, C1qc, C1s, C2, Canx, Ccdc141, Ccdc28a, Ccl5, Ccl6, Ccng1, Cd36, Cd63, Cd74, Cdc42, Cdo1, Chchd3, Chkb,
Cidea, Ckm, Clic2, Clic5, Clk4, Clpx, Cotl1, Cox18, Cox5a, Cox6a2, Cox7b, Cpd, Cpt1b, Cpt2, Crat, Cryab, Cs, Csrp3, Ctla2a, Ctsd, Ctss, Cul3, Cxcl10, Cxcl11, Cxcl9,
Cyp2e1, Cyp4b1, Dcn, Dcxr, Decr1, Depp1, Dgat2, Dhrs7c, Dnpep, Dsp, Efr3a, Ehd2, Eif4ebp1, Etf1, Etfb, Fabp4, Fam89b, Fkbp5, Fmc1, Fundc1, Furin, Fyco1, Fyttd1, G3bp2, Gbp2,
Gda, Glod5, Glul, Gmpr, Got2, Gpc1, Gpihbp1, Gpnmb, Gpx3, Hadh, Hadhb, Hectd1, Herpud1, Hibadh, Hip1, Hmgb2, Hmgn3, Hrc, Hspa8, Hspb6, Hspb8, Idh3g, Ifngr1, Il2rg, Irf1,
Irgm, Isca1, Ivd, Ivns1abp, Kcna2, Klf9, Pnp, Lamb2, Ldaf1, Ldb3, Ldhb, Lmod2, LOC100910973, LOC120101643, LOC685548, Lrg1, Lsm14a, Luc7l2, Lyz2, Maf1, Marchf6, Mavs, Mfn1, Mgst1, Mlycd,
Mpp1, Mrfap1, Mrps9, Mtarc2, Mtus1, Mxd4, Mybpc3, Myh9, Mylk3, Mypn, Ndrg4, Ndufa10l1, Ndufv2, Nedd4, Nkg7, Nop53, Nploc4, Npm1, Nsmaf, Nudt7, Oxr1, Pabir1, Pbld1, Pcca, Pck1,
Pde4dip, Pdia3, Pdk2, Pdk4, Pdlim3, Pecam1, Penk, Perp, Pfkm, Pik3ip1, Plaat3, Plac8, Pmpca, Pnpla2, Poglut3, Pole4, Ppfibp1, Ppm1b, Ppp1cb, Ppp1r3c, Prdx2, Prkar1a, Prodh1, Psma5, Psma6,
Psmb10, Psmb9, Psmc2, Psmd12, Psmd4, Psme2, Psme4, Ptgr1, Ptp4a3, Ptpa, Ptpn11, Pyroxd2, Rab11a, Rab11b, Ramp2, Rapgef5, Rbm39, Rere, Retsat, Rnase4, Rpl10, Rpl12, Rpl23, Rps19, Rps6,
Rrp7a, RT1-Da, Rxrg, Samd9, Scn7a, Scp2, Sdcbp, Sec31a, Selenbp1, Selenop, Serf2, Serping1, Sesn1, Slc12a7, Slc25a20, Slc25a3, Slc25a30, Slc2a4, Slc35f5, Slc38a2, Slc4a3, Slco2b1, Sln, Slpi, Smarcc1,
Snx33, Sorbs1, Xdh, Sparc, Sparcl1, Spop, Srsf11, Stat1, Stat2, Stmn1, Stradb, Suclg1, Sult1a1, Synj2, Tcp11l2, Tfam, Timm8a1, Tmem14c, Tmem212, Tmem41a, Tmem65, Tnni3, Tnrc6a, Tpp1, Trak1,
Trim35, Trim5, Trim63, Tspan12, Txn1, Txnip, Tyrobp, Ube2b, Ucp1, Ugp2, Uqcrc2, Use1, Vdac2, Wars1, Wbp1l, Wbp2, Wdr45, Xirp1, Ybx1, Yipf1, Ypel3, Zfp36l2

Down-regulated or lower (303):
Abhd8, Abi1, Acot13, Acta1, Adam15, Adsl, Akr1a1, Akt1, Alad, Alkbh3, Ap2m1, Apln, Arf4, Arhgap18, Arhgef7, Arl2bp, Asic3, Atp5f1c, Atp5f1d, Atp5mc1, Atp5mc2, Atp5mc3, Atp5mf, Atp5po, Banf1,
Bmal1, Bola3, C18h18orf32, C1h11orf58, C1qbp, Calm2, Calm3, Cav1, Cavin1, Cavin2, Cavin3, Ccn2, Ccn3, Ccnd2, Cfap20, Cfl1, Churc1, Ciao2b, Clns1a, Cltc, Cnn1, Coa5, Col14a1, Col4a1, Col4a5,
Col5a1, Col6a1, Col6a3, Copb2, Cope, Cox17, Cox8b, Csde1, Csrp1, Cyb5a, Cycs, Ddit4l, Ddx27, Dennd5a, Dnajc15, Doc2g, Dstn, Dus1l, Dynll1, Dyrk2, Eef1g, Efnb3, Ehd4, Eif2s1, Eif5b-ps1,
Eln, Esd, Fads3, Fblim1, Fbln5, Fbxw5, Fech, Fez2, Fhl1, Fhl2, Flna, Fth1, G0s2, Gadd45a, Gask1b, Gbe1, Ghdc, Gja1, Guk1, Hacd1, Hbs1l, Hcfc1r1, Hip1r, Hk1, Hmga2,
Hopx, Hprt1, Hsbp1, Hspe1, Ibsp, Id3, Ift43, Igfbp5, Inha, Inpp5a, Iqsec2, Itga7, Itga8, Itgb1, Itgb1bp2, Itm2c, Kank1, Katnbl1, Kdelr2, Khk, Klc1, Kmt5c, Lage3, Lama4, Lamp1,
Lamtor1, Lamtor2, Ldha, Ldhal1, Lgals1, Lmcd1, LOC690109, Loxl1, Lrpprc, Ltbp4, Lum, Macrod1, Map4k3, Mbd3, Mcrip2, Mdh1, Mfap5, Mfge8, Mgp, Micos10, Mif, Mmp14, Mpc1, Mrpl16, Mrpl17,
Mrpl18, Mrpl27, Mrpl41, Mrpl45, Mrps14, Mrps16, Mrps24, Mrps30, Mrps5, Mrps7, Myadm, Myh11, Myl3, Nap1l4, Ndufa3, Ndufa5, Ndufaf8, Ndufb10, Ndufb11, Ndufb5, Ndufb8, Neurl2, Nfib, Ngdn, Nit1,
Nlgn2, Nme2, Nrep, Obscn, Osbpl9, Pacc1, Palm2akap2, Pcolce, Pcsk6, Pgam1, Pgap6, Pgk1, Phb2, Pitpnb, Pkdcc, Pkp2, Pla2g5, Plec, Plpp3, Plpp7, Pmm2, Pmvk, Podxl, Polr2c, Popdc2,
Postn, Ppa1, Ppif, Ppp1r14c, Ppp1r18, Ppp2ca, Pqbp1, Prph, Prpsap2, Psmb3, Psme1, Ptgis, Pts, Rab3a, Rack1, Rangrf, Rbpms, RGD1561181, Rhoc, Rmnd5a, Rpl32, Rpl39, Rpl6, Rps10, Rps11,
Rps15, Rps17, Rps20, Rps3a, Rps8, Rpsa, Rtl8a, S100a16, S100a4, Sae1, Samm50, Sar1b, Sdhb, Sdhd, Sec11a, Selenof, Selenow, Sema6a, Septin2, Septin4, Serpini2, Sert1, Sh3bgr, Shmt2, Slc25a4,
Smad5, Snrpb, Snx3, Spink8, Srsf5, Ssr2, Sub1, Swi5, Tacr1, Tagln, Tagln2, Taldo1, Tfrc, Tigar, Timm17a, Timm21, Timm23, Tle5, Tln2, Tm9sf2, Tmcc2, Tmed7, Tmem126a, Tmem147, Tmem256,
Tmem38a, Tmem50b, Tns1, Tomm22, Tpm1, Tpm2, Tpm4, Tppp3, Tpt1, Trappc2l, Tsc22d1, Tsc22d4, Tsen15, Tspan3, Tuba1b, Tubb4b, Uqcc2, Uqcrh, Uso1, Vim, Vps51, Wdr1, Wdr83os, Wls, Wsb2,
Ybx3, Ywhah, Zeb1
